KCNQ1 knockdown 96h PC3
Homo sapiens, Enrichr library L1000 Kinase and GPCR Perturbations

Set type: genes differentially expressed after knockdown, knockout, mutation or overexpression of the named gene
Resource: https://clue.io/

Up-regulated or higher (300):
AAK1 ABCC1 ABCC10 ABCC5 ABHD18 ACADVL ACAP2 ALDH1L1 ALDH3B2 AMH ANKRD28 AP1G1 AP5Z1 APAF1 APOA1 ARID4B ASB6 ATF4 ATF7 ATP2C2 AVPR1B BAG4 BCL10 BHMT2 C3orf36
C5 C5orf22 CA11 CACNB2 CAMK4 CAPG CARF CCDC47 CCDC57 CCL23 CCT5 CD180 CD52 CDC123 CDH4 CDO1 CEP164 CERNA1 CES1 CHD8 CHRNB2 CHRNB4 CLOCK CNOT1 CNOT8
COL4A4 COLQ CSF2 CSNK1D CSNK1G1 CYB5R4 CYP20A1 DAB1 DHRS2 DHX34 DKK2 DLK2 DMBT1 DOC2A DOT1L DPM1 DSTYK DYRK3 E2F3 EEF1A2 EIF5A2 ENTPD3 EPB41 EPHA5 EPS15L1
ERI3 ERP44 EXOC7 FAM106A FAM120C FAM215A FAM76A FBXW12 FCGR1BP FCGR2A FDXR FETUB FGF8 FLII FMO6P FOXI1 FYN G3BP1 GARRE1 GATC GBA1LP GFPT2 GGA1 GGA3 GJA1
GP9 GPM6B GPR132 GRB10 GRM5 GSC2 GTF2A1 GTF2I GYPE HBP1 HGF HLA-C HOXB9 HP HPCAL4 HPR HRH2 HSD17B6 HSPA5 HSPH1 HTN3 HUS1 ICAM1 ICE2 IDH1
IGKV1D-8 IL20RA INSL6 INTS8 IQSEC3 IRF3 JPH2 KAZN KCNG1 KCTD17 KDM4A KDM5B KIAA0319L KIAA0894 KIF25 KIF25-AS1 KIF26B KIF5A KL KLF17P1 KLHL1 KLK3 KLKB1 KMT2D KRT37
LARP6 LINC03124 LINS1 LOC100131510 LOC220077 LOC283683 LOC730227 LRP4 LRRC37A3 LYZL6 MAP7D3 MAPK4 MAPKAPK5 MCPH1 MDK MED31 MEGF9 MFSD11 MGC12488 MINK1 MORC2 MOS MRPL13 MUC1 MUC7
NABP1 NAIP NBPF10 NBR2 NCLN NDRG1 NDRG4 NEUROG1 NIF3L1 NIPBL NKAIN1 NLRP1 NOS2 NPHS1 NPY4R NPY5R NR2C2 NTRK3 NUP214 NUP88 OR7C1 PCDHA2 PCDHGA8 PCGF1 PGLS
PGP PHF2 PHF3 PHLDA3 PIAS1 PIP5K1C PKD1P1 PKD2L2 PKDREJ PKP4 POLD4 PPCDC PPM1B PPP4R2 PRDM13 PRKDC PRKRIP1 PROC PTGER1 PYHIN1 RAB29 RABGGTA RALA RBCK1 RIMS2
RNF185 RNF2 RNFT1 RPA4 RPH3A RPL35A RPL37A RPRD1A RPS6KA2 RUNX1 RXFP3 SERPINA10 SGK1 SHH SIRPG SLC38A1 SLC4A5 SLC6A16 SLC8A1 SMIM14 SMIM2 SND1-IT1 SNPH SOD2 SOHLH2
SOX30 SPP1 SRRT SSH3 ST6GALNAC5 STAM STAM2 STAT3 SUPT7L SYNCRIP SYNGR4 SYT12 SYT17 TEX28 TGM4 THTPA TIMCC TIMP1 TJP3 TLX2 TMCC1 TMEM158 TMEM41B TNFRSF21 TNIP3
TNNT1 TRIM24 TRPV5 UBAP2L UBR5 USP5 VPS13D VPS53 VRTN WIPI1 WIZ XPNPEP3 XYLB ZFAND6 ZIC4 ZNF189 ZNF280B ZNF292 ZNF557 ZNF675 ZNF696 ZNF721 ZNF771 ZNF839 ZP2

Down-regulated or lower (300):
JPT2, AASS, DEPDC5, KCNJ13, NAALAD2, MYO19, ZC2HC1C, PLCH1, RCAN2, CHST3, POU6F1, ZNF613, CENPT, POLD3, LMF1, MRPL46, KPNA3, LONP1, LINC01963, KIF24, CCDC86, ANKS1B, DDX47, SLC4A2, WWC3,
ADRA2C, SPC25, NDUFAF5, GRIK2, RAPSN, MEAF6, BBS7, RPS8, LGALS14, RABL6, PDK4, CEP97, PADI1, LILRB3, MLYCD, CRBN, COL7A1, ARAF, CCT6B, GOLGA2P5, RHOC, SRPRA, STAMBPL1, CCDC181, ASB7,
SLC18A1, MFAP3, EEF1AKMT3, HNRNPUL2, ZNF3, CDY1, TTC12, MICU1, XRCC4, CLUL1, NAGK, ZBTB5, CDH3, GPR135, NCOA2, LIPC, FIRRM, MAP2K6, OR3A2, PIK3C3, HCG4, TBXT, MYOT, AKIRIN2-AS1, SMO,
PBLD, UBXN6, AGK, KAT8, SYDE1, EGOT, TRIM3, IGH, ZWINT, LRRC31, CCDC25, TRIM17, MAB21L4, HS3ST3B1, TLL1, SCAPER, CCDC28B, SLC17A3, NGF, TTK, TTC38, MEST, TOX3, CLCN1, TUBA4A,
MAP4K3, PDE4DIP, GLB1L, PAQR5, FABP2, PKMYT1, ZNF263, NDRG2, P2RY10, BARX2, CXCR3, PCMT1, ZNF324B, EPHX3, LRAT, OPRD1, SENP6, RECQL5, NELL1, DHX58, LINC00115, NAA35, NPR1, DDX25, RTL8C,
KAT2B, HLA-DMB, LEPR, NACA2, COA7, TUBA4B, TRAF2, BUB3, PTAFR, GAS1, MBL1P, ERG, PEX11B, CLCN7, BEND5, NAP1L2, SUN1, ABCD2, NME1, SIGLEC8, GLP2R, GREM2, SGK2, C2orf72, PRR5,
LOXL2, PRPF31, CLK2, TM9SF3, KLHDC10, PCDH1, KLHL29, ENDOU, SUMO1, ZMYND10, MRPL4, CDCA3, CEP350, REV1, ARFGAP1, KIF15, CCDC9, LFNG, FANCC, PSPN, RPS16, LOC80054, WNT10B, BIN1, SLC30A5,
AFG2B, GPR25, IFT56, LOC100294145, HSD17B14, CASR, EXPH5, BCAS2, NAGPA, RAN, ADAMTSL2, DR1, H4C13, NDUFAF7, ZCCHC8, GABARAPL3, HCRTR1, LRPPRC, SRRM1, CSNK1G2, CSTPP1, APOBEC3A, LRRC23, ACSL1, DNAJC11,
PLA2G7, CDK2AP2, MFAP4, RPGRIP1L, MEF2D, GLI1, NAA16, SYNPO2L, OTUB1, DUT, RANBP3, PDE4D, SLAMF7, ZFTA, LHX1, MXD1, TSR3, TFPI2, CADPS, DMAC2, PFDN1, CLCNKB, NME7, PRKN, DCP2,
PACRG, SMAP1, GP6, FYCO1, SUZ12, AATF, LRFN3, CHAF1B, TRMT61A, ZSCAN18, NPC1L1, RPS9, CRYGB, ARHGEF11, PPP1R3D, LRRC75B, ZKSCAN7, RWDD1, DERA, EREG, EMSY, ZNF207, LIN7A, PROSER1, POLR2C,
COA1, DNM2, ASCL2, CLIP2, TRIM36, PLGRKT, HNF4G, POLR3K, TAOK2, NDUFA9, GABRG3, E2F1, RPS15, PEX1, ASIC4, FLJ20712, PNPLA2, GSPT2, SEPTIN6, PLK4, BCORL1, EFNB1, RFXAP, PCBP1, MAP3K14,
SLC9A7, THYN1, SCRN3, TCF12, HOOK1, EYA3, INTS11, RAB1A, CFAP410, ROBO4, RABGAP1L, PTPA, NPAS1, RNF122, SCN7A, EXO5, MRPS28, SNX29P2, NCAM2, ACSL6, NCOR1, GTF2F2, ZNF358, MACROH2A1, CYP7B1
